CPC007 VCAP 6H-ncgc00183412-01-10.0
Homo sapiens, Enrichr library LINCS L1000 Chem Pert

Set type: genes differentially expressed after treatment with a drug or compound
Resource: https://clue.io/

Up-regulated or higher (57):
JUN, CYP4F11, ARHGAP19, SLC2A6, IDH2, HMOX1, GRK6, IDS, LHX3, TANK, APC2, GRN, DCAF11, HNRNPA3, GHR, RB1, ERAL1, KCNJ12, FAIM, ZWINT, ITSN1, SPAG7, C19orf53, PAX4, DFFB,
PRKCI, FAM135A, FRZB, KIR2DS5, BNIP3, GADD45B, NKAPD1, ATXN3, CPD, RADX, TIMCC, CDC25B, KRT6A, IER3IP1, ARHGAP22, TCF12, TLCD3A, AASS, GP6, ABCA4, TCP11L1, FLJ42627, DTX2, PHACTR1, PLCE1,
DKFZP434A062, KCNJ3, GUCY1B2, ITCH, ADH5, EDDM3B, EPS8L2

Down-regulated or lower (18):
- OXCT1 (3-oxoacid CoA-transferase 1)
- PIGB (phosphatidylinositol glycan anchor biosynthesis class B)
- NOL3 (nucleolar protein 3)
- ACSBG1 (acyl-CoA synthetase bubblegum family member 1)
- PLS1 (plastin 1)
- TP53BP2 (tumor protein p53 binding protein 2)
- RELB (RELB proto-oncogene, NF-kB subunit)
- CD6 (CD6 molecule)
- GARRE1 (granule associated Rac and RHOG effector 1)
- FOXD2 (forkhead box D2)
- BAD (BCL2 associated agonist of cell death)
- RASGRF1 (Ras protein specific guanine nucleotide releasing factor 1)
- BCAT1 (branched chain amino acid transaminase 1)
- AAGAB (alpha and gamma adaptin binding protein)
- CALU (calumenin)
- HESX1 (HESX homeobox 1)
- CEP83 (centrosomal protein 83)
- BUB1 (BUB1 mitotic checkpoint serine/threonine kinase)
